Organism: Homo sapiens
Source: Harmonizome dataset NIBR DRUG-seq U2OS MoA Box Gene Expression Profiles
Set type: drug perturbation
Association: gene-drug perturbation associations by differential expression of gene following drug perturbation
Measurement: gene expression by RNA-seq

Increased expression (7):
- NDUFS4 (NADH:ubiquinone oxidoreductase subunit S4)
- LSM7 (LSM7 homolog, U6 small nuclear RNA and mRNA degradation associated)
- AKR1B15 (aldo-keto reductase family 1 member B15)
- TUBGCP3 (tubulin gamma complex component 3)
- PPDPF (pancreatic progenitor cell differentiation and proliferation factor)
- RHOG (ras homolog family member G)
- CORO1C (coronin 1C)

Decreased expression (1):
- CXCL16 (C-X-C motif chemokine ligand 16)

Gene list: CB-59-ZX97_0.1uM
Dose=0.1uM (Novartis)
